FOXR1
Homo sapiens, CM4AI KOLF21J CRISPRi Gene Perturbation Atlas, Harmonizome

Up-regulated genes (240):
AASS, ACP7, ADAM29, ADCY8, ADGRA2, ALDH3B1, ALOX15B, ALPG, ALX4, AMBP, ANKRD33, ANKS4B, AP4M1, APOBEC4, AQP3, ARGFX, ARL5C, ASIC4, ASIC5, ATG16L1, ATOH8, ATP13A5, ATP6V0D2, B3GLCT, B3GNT9,
BCL2A1, BFSP2, BSND, BTBD7, BTNL2, C8orf74, C8orf76, CA1, CABCOCO1, CACNA1S, CAPN11, CATSPER3, CCL5, CCN6, CCNB2, CCNB3, CCR3, CCR9, CD160, CD2BP2, CDH5, CDK4, CEACAM7, CFHR4, CHIT1,
CHRD, CHRNA10, CLDN22, CLDN5, CLEC18B, CLEC7A, CLTA, CMPK2, CMTM3, CNTN6, COL11A1, CPO, CRYBB2, CST1, CTAG2, CXorf65, CYP4B1, CYP4V2, DAPK3, DAW1, DDX4, DIO1, DLK2, DNAJC5B, DPH3,
ECM1, EEIG2, EPHA5, ERMN, ERVH48-1, ETV2, EZR, F9, FAM228A, FBLIM1, FCN3, FGF9, FIBIN, FLNC, FMO3, FNDC8, FSHR, FUNDC2, GALM, GCM1, GDNF, GJC2, GML, GNGT2, GOLGA6A,
GOLGA6B, GOLGA8K, GP2, GPR161, GRB14, GRP, HHIPL2, HIC1, HLA-DRB5, IFT70A, IGFBP7, INCA1, IRF8, IZUMO3, JCHAIN, JPT1, KAT6B, KDM6B, KLK5, KPNA4, KRTAP5-11, LGSN, LOC107986837, LRRC53, MAG,
MARCOL, MC5R, MFAP5, MIER1, MMP1, MRPL40, MRRF, MT3, MTCP1, MYH13, MYO1G, MYOM3, NANOS3, NAPSA, NARS1, NDUFAF3, NELFA, NEU4, NGEF, NPB, NPPA, NRL, NWD1, OOSP4B, OR52E6,
OR52N5, OR6J1, OTUD6B, P2RX6, PADI4, PARP10, PCDH8, PCDHA7, PCDHB8, PECAM1, PFKFB1, PGR, PIK3R6, PIRT, PIWIL1, POLR3E, PPP1R10, PROZ, PRR29, PRSS51, PRSS56, PSMA8, PVALEF, RAPGEF4, RBL1,
RBM25, RGSL1, RHOXF2, RPS2, RPS3, RPS4X, SAA4, SAMD11, SELENOO, SERPINA10, SERPINB9, SGCA, SH2D7, SIGLEC11, SLC16A6, SLC17A7, SLC22A13, SLC23A3, SLC36A2, SLC37A2, SLC46A1, SLC7A6, SMG8, SNX11, SP5,
SPHKAP, SRSF7, STX11, SUCO, TAF9B, TALDO1, TAPBPL, TBX22, TLE6, TLR1, TLR8, TM4SF20, TMC2, TMED3, TMEM191B, TMEM236, TMEM275, TNR, TNS4, TRADD, TRPC1, TSLIG1, TSPAN19, TUBB1, UNCX,
URB1, USP26, VCP, WARS1, WDR20, WDR64, XCR1, XKR3, ZAP70, ZBTB14, ZC3H12D, ZNF441, ZNF575, ZNF705D, ZNF740
